Gene list: SOX2_Deficiency_GDS4853_319_human_AZ-521 gastric cancer (GC) cell line - 8 Hours
Species: Homo sapiens
Database: Harmonizome dataset GEO Signatures of Differentially Expressed Genes for Gene Perturbations
Study: GDS4853
Link: http://www.ncbi.nlm.nih.gov/geo/query/acc.cgi?acc=GDS4853
Set type: gene perturbation
Association: gene-gene associations by differential expression of gene A following perturbation of gene B
Measurement: gene expression by microarray

Increased expression (242):
NT5DC2, IQCF2, FGFR1OP2, GDPD3, NUP35, NFKBIE, NOL10, TMED6, ALDH5A1, CCL28, SMARCC1, CHIAP2, CCDC25, TNFRSF17, SARDH, ZFY, LOC100506990, CFHR3, SNORD113-4, AK1, OR51L1, CNTN1, TOPBP1, PDE5A, SRBD1,
CYTIP, BEX4, TCF24, LOC100131860, LOC400590, ARMC10, NT5E, FGF13, BAZ2B, H2BC14, PAGR1, OR8H2, CASQ1, SUMO1P3, CSNK1A1P1, SPINT3, PLP2, RPL22L1, ZNF300P1, CLEC6A, DNAJC16, FGL1, HORMAD2, ZSCAN4, SERPINB3,
KIAA1210, PROX2, RNU5A-1, NOTUM, ROCK2, C1QA, IER3, FLCN, SNORD78, APOA1, SPAG7, PRAMEF2, FLRT2, GCH1, GIPC3, EML2, LRCH2, CACNG6, GRIPAP1, ATP11C, RASGRF2, CACNA2D3, KLRC4-KLRK1, GNRH1, MET,
THSD7A, ARL9, ARHGAP27, GABARAPL3, OR52E6, UGT2B7, OR4X2, ACSL6, ZPBP, ARHGAP31, SLCO1B7, ARHGEF12, CABS1, MIR30B, CCDC71L, PRSS45P, CYP4Z2P, FSD1L, MAP3K8, DNAJC1, IL25, GCC1, OR1S2, OR2D3, TNFSF18,
SNORD116-29, GRIN2D, ABHD4, FOXM1, TTC5, KIF6, HS3ST3B1, GDF15, PRAME, LOC100134822, GDPGP1, ZC2HC1B, UIMC1, NTF3, ZNF771, UNC79, DUSP23, NUAK2, NDUFS2, LOC645188, SCARNA4, SYT11, LOC284788, ECEL1P2, RAB42,
PRKAB1, FRS2, KCNG1, KCNK18, ARID5A, PLXNA1, HSPB8, CHAD, CYP4Z1, CEL, VTRNA1-3, PI15, UTP3, FLJ25715, ATP2A3, MIR495, LOC100134868, ZMPSTE24, PRSS21, MAP7, ANKRD30BP3, CCL4, ZNF610, SERPINE2, MDN1,
TSN, HSD17B6, DYM, GEM, ORC5, OXCT2, DIAPH2-AS1, SEMG2, OR2V2, CCDC62, CACNG4, TCF23, ZNF114, LOC100131943, ZNF737, IL33, BTNL9, TFRC, KRTAP10-5, CXXC1P1, LGALS9, DHRS13, VCAN, TMEM156, NPY5R,
PLAC9, TMEM54, OR1J4, TSSK2, STRIP2, RAD9B, SHMT2, FCER2, AP1M2, MYL6B, RAET1G, STEAP1B, FAM131C, PTS, TRAPPC2, CACNG3, CHMP4C, GCNT4, METTL21EP, EVI2B, MPV17L, CDKL4, KCNE2, CST11, MICB,
NFE2L1, MORC2-AS1, GTSCR1, SPARC, LGALS17A, TMEM229B, C1orf122, ZNF404, TIMM10, KRTAP8-1, PHKB, ACTB, C4BPB, GALNT3, IGSF5, DKK4, TMED10, OR2T11, FSCB, NANOS3, THUMPD1, OR6C76, ALLC, NPY1R, LYRM9,
CPA6, OR4N3P, XKR7, KLF10, PLS1, OR4D11, ADAMTSL3, ZNF141, SLC27A3, ASXL2, MTNR1A, RGS6, ADGRL3, OR4D5, RPL34-DT, ZNF445, GPATCH1

Decreased expression (229):
CIBAR1P2 RBM4 DEFB4A ACTL7B IGBP1P1 PTX3 DDX4 ANGPTL5 MTLN GSTA4 KRTAP20-4 ABCB8 LOC100129648 NKAIN3 SNORD116-20 HERC5 FBLN2 GYS1 SNORD115-44 TMEM181 ADAM19 PRDM1 DBNDD1 TXNIP FAM86B3P
OR10G2 OSTM1 FABP6 ESYT1 FAM218A SCGB2A1 IFT52 SELENOP KCNIP4 ACSL1 SNORD115-24 FLJ40453 GGTLC2 FLJ42220 SH3TC2 CLTC AKR1C3 EPHX4 LPAL2 MIEF2 ITIH2 FBL LOC646903 GLYCTK ATP13A1
LOC731157 NPLOC4 ELF1 CST4 EPG5 RALGAPB LRRC17 ADGRB3 SMCP MIR320A TREML4 PTGR1 IFIT2 MIR19B2 PCNX3 GPHN DUSP19 CYP4A11 OR2T4 BABAM1 OR2AE1 SNORD115-33 PRSS37 AIMP1 DEFB126
FEM1A INO80C SPRR2E IGF2-AS MIR106A EARS2 LARP1B ART4 KCND2 AMER3 UBQLN2 ZNF716 PGLYRP2 NME2 OR10K2 TMEM167A TMC1 ZNF75D OR2L8 BTBD8 ENPEP XKR8 LOC100294362 LINC01165 ANTKMT
UGT2B10 CTNNA1 IFNB1 ERH EMCN TM4SF5 GNPDA2 LOC100131796 DCTN5 CYB5A DUSP16 SNORD116-26 WNT16 ZNF844 IL13RA2 TIMM44 CAPN13 OR51A4 DNAJA3 FBXL19-AS1 ZNF766 KCTD1 IFIT3 CYTH1 HPR
DMAC2L DEFB125 PCDHB15 HIF3A AICDA GIN1 AK2 PJA2 RANBP3L RAB30 ZNF711 METTL24 RBM23 PRKD2 PLA2G4C THUMPD3-AS1 GEMIN4 SAMD4B GK OR2T10 GUSBP5 MMD SAXO6 VPS29 OR5H14
OR51A2 BCKDHA ASMTL-AS1 PPP6R3 LAMTOR4 ASB15 CALB2 BRIP1 PLEKHF2 MALAT1 MIR137HG ARSD LACTB SRM PAX8 ANAPC11 GOLPH3L SNORA36A PAWR KERA RAB29 PMP2 SNORA22 HSD17B3 MAPKAP1
PCDHA10 SPRR2A LINC01559 YTHDF1 EEF2 SNRPG SCAMP5 TPTE2 IGLON5 PDCL3 PRKAA1 XCL1 CTCF SNORD116-6 NAA15 PTP4A1 LAMA1 RPS3 NTRK3 ACAA1 OR52H1 PRDM11 SLC13A2 VEGFD EPB41L4A-AS2
YARS2 PLAC8 UTS2B TGM4 TRANK1 MRPS16 XRCC6 LILRA3 GPX2 DENND4A ACSL5 MIR301A RWDD2A GSPT2 CX3CR1 SIRAL2 FSHB WNK3 SLC25A27 CHORDC1 OR4A47 FAM53B OR1D5 LINC01366 TRIM48
MYH16 COPS6 GNAI3 SAE1
